CPC006 RKO 6H-ingenol 3, 20-dibenzoate-10.0
Homo sapiens, Enrichr library LINCS L1000 Chem Pert

Set type: genes differentially expressed after treatment with a drug or compound
Resource: https://clue.io/

Up-regulated or higher (137):
- AQP1 (aquaporin 1 (Colton blood group))
- ACLY (ATP citrate lyase)
- ZNF79 (zinc finger protein 79)
- PPFIBP2 (PPFIB scaffold protein 2)
- ZNHIT2 (zinc finger HIT-type containing 2)
- ARHGAP33 (Rho GTPase activating protein 33)
- COL4A3 (collagen type IV alpha 3 chain)
- NQO2 (N-ribosyldihydronicotinamide:quinone dehydrogenase 2)
- CEP68 (centrosomal protein 68)
- OGFRL1 (opioid growth factor receptor like 1)
- NRTN (neurturin)
- CAPRIN1 (cell cycle associated protein 1)
- TALDO1 (transaldolase 1)
- WASHC3 (WASH complex subunit 3)
- ZNHIT6 (zinc finger HIT-type containing 6)
- MT1G (metallothionein 1G)
- ZNF787 (zinc finger protein 787)
- FBXO9 (F-box protein 9)
- NPY (neuropeptide Y)
- P2RY14 (purinergic receptor P2Y14)
- ICAM2 (intercellular adhesion molecule 2)
- DR1 (down-regulator of transcription 1)
- IBTK (inhibitor of Bruton tyrosine kinase)
- HMOX1 (heme oxygenase 1)
- ALOX5AP (arachidonate 5-lipoxygenase activating protein)
- IL22RA1 (interleukin 22 receptor subunit alpha 1)
- WFDC8 (WAP four-disulfide core domain 8)
- BMP3 (bone morphogenetic protein 3)
- PRPF4 (pre-mRNA splicing tri-snRNP complex factor PRPF4)
- HAVCR1 (hepatitis A virus cellular receptor 1)
- ITGA2 (integrin subunit alpha 2)
- GNA15 (G protein subunit alpha 15)
- ST8SIA3 (ST8 alpha-N-acetyl-neuraminide alpha-2,8-sialyltransferase 3)
- CXCR4 (C-X-C motif chemokine receptor 4)
- NOS2 (nitric oxide synthase 2)
- DICER1 (dicer 1, ribonuclease III)
- PTPN21 (protein tyrosine phosphatase non-receptor type 21)
- PTGDR (prostaglandin D2 receptor)
- PPIE (peptidylprolyl isomerase E)
- NRP1 (neuropilin 1)
- HUNK (hormonally up-regulated Neu-associated kinase)
- CALM1 (calmodulin 1)
- ZNHIT3 (zinc finger HIT-type containing 3)
- APBA1 (amyloid beta precursor protein binding family A member 1)
- CHD8 (chromodomain helicase DNA binding protein 8)
- ZFAND5 (zinc finger AN1-type containing 5)
- CASKIN2 (CASK interacting protein 2)
- C6orf15 (chromosome 6 open reading frame 15)
- TANC2 (tetratricopeptide repeat, ankyrin repeat and coiled-coil containing 2)
- CLEC7A (C-type lectin domain containing 7A)
- DTNA (dystrobrevin alpha)
- MIA2 (MIA SH3 domain ER export factor 2)
- RNF34 (ring finger protein 34)
- PBX1 (PBX homeobox 1)
- CCDC144A (coiled-coil domain containing 144A)
- KCNJ12 (potassium inwardly rectifying channel subfamily J member 12)
- DYNC1LI2 (dynein cytoplasmic 1 light intermediate chain 2)
- NRXN2 (neurexin 2)
- ADA (adenosine deaminase)
- JUN (Jun proto-oncogene, AP-1 transcription factor subunit)
- PDE4DIP (phosphodiesterase 4D interacting protein)
- PLCE1 (phospholipase C epsilon 1)
- ISYNA1 (inositol-3-phosphate synthase 1)
- CXXC1 (CXXC finger protein 1)
- CLCNKB (chloride voltage-gated channel Kb)
- BMP15 (bone morphogenetic protein 15)
- OPRM1 (opioid receptor mu 1)
- CPD (carboxypeptidase D)
- CLU (clusterin)
- WNT7A (Wnt family member 7A)
- B9D2 (B9 domain containing 2)
- ATP5MJ (ATP synthase membrane subunit j)
- HNRNPA3 (heterogeneous nuclear ribonucleoprotein A3)
- ATP2B1 (ATPase plasma membrane Ca2+ transporting 1)
- PPIA (peptidylprolyl isomerase A)
- ENSA (endosulfine alpha)
- ARL6IP4 (ARF like GTPase 6 interacting protein 4)
- TBC1D1 (TBC1 domain family member 1)
- EIF5A (eukaryotic translation initiation factor 5A)
- L1CAM (L1 cell adhesion molecule)
- HUS1 (HUS1 checkpoint clamp component)
- ASAP2 (ArfGAP with SH3 domain, ankyrin repeat and PH domain 2)
- DNAJC6 (DnaJ heat shock protein family (Hsp40) member C6)
- BAD (BCL2 associated agonist of cell death)
- LDB3 (LIM domain binding 3)
- TMEM161A (transmembrane protein 161A)
- FKBP14 (FKBP prolyl isomerase 14)
- GFUS (GDP-L-fucose synthase)
- HBB (hemoglobin subunit beta)
- PIGF (phosphatidylinositol glycan anchor biosynthesis class F)
- IGHMBP2 (immunoglobulin mu DNA binding protein 2)
- COPS7B (COP9 signalosome subunit 7B)
- AGR2 (anterior gradient 2, protein disulphide isomerase family member)
- UBR7 (ubiquitin protein ligase E3 component n-recognin 7)
- PMEPA1 (prostate transmembrane protein, androgen induced 1)
- TBX2 (T-box transcription factor 2)
- IDH3A (isocitrate dehydrogenase (NAD(+)) 3 catalytic subunit alpha)
- CEP72 (centrosomal protein 72)
- CCDC86 (coiled-coil domain containing 86)
- CAPN10 (calpain 10)
- CALHM2 (calcium homeostasis modulator family member 2)
- LPCAT4 (lysophosphatidylcholine acyltransferase 4)
- NOX4 (NADPH oxidase 4)
- TMT1A (thiol methyltransferase 1A)
- CDC14A (cell division cycle 14A)
- QKI (QKI, KH domain containing RNA binding)
- NFATC4 (nuclear factor of activated T cells 4)
- TICAM1 (TIR domain containing adaptor molecule 1)
- KIAA0509
- KDM5B (lysine demethylase 5B)
- WSB2 (WD repeat and SOCS box containing 2)
- NFIL3 (nuclear factor, interleukin 3 regulated)
- DUSP6 (dual specificity phosphatase 6)
- SLC26A1 (solute carrier family 26 member 1)
- PYGL (glycogen phosphorylase L)
- LPGAT1 (lysophosphatidylglycerol acyltransferase 1)
- NPR2 (natriuretic peptide receptor 2)
- TMEM106C (transmembrane protein 106C)
- LILRB3 (leukocyte immunoglobulin like receptor B3)
- IL13RA1 (interleukin 13 receptor subunit alpha 1)
- BTN3A2 (butyrophilin subfamily 3 member A2)
- TCF12 (transcription factor 12)
- XK (X-linked Kx blood group antigen, Kell and VPS13A binding protein)
- FASTKD5 (FASTK mitochondrial RNA regulator 5)
- ZNF783 (zinc finger protein 783)
- NRF1 (nuclear respiratory factor 1)
- DYRK1B (dual specificity tyrosine phosphorylation regulated kinase 1B)
- HTR5A (5-hydroxytryptamine receptor 5A)
- CYP2R1 (cytochrome P450 family 2 subfamily R member 1)
- P2RY2 (purinergic receptor P2Y2)
- PREPL (prolyl endopeptidase like)
- RBCK1 (RANBP2-type and C3HC4-type zinc finger containing 1)
- ZNF132 (zinc finger protein 132)
- DLD (dihydrolipoamide dehydrogenase)
- CDK10 (cyclin dependent kinase 10)
- RAB11FIP2 (RAB11 family interacting protein 2)
- CHD4 (chromodomain helicase DNA binding protein 4)

Down-regulated or lower (48):
- ADGRB3 (adhesion G protein-coupled receptor B3)
- AGL (amylo-alpha-1,6-glucosidase and 4-alpha-glucanotransferase)
- APOC4 (apolipoprotein C4)
- ARHGAP25 (Rho GTPase activating protein 25)
- ASGR2 (asialoglycoprotein receptor 2)
- B4GALT1 (beta-1,4-galactosyltransferase 1)
- BCAT1 (branched chain amino acid transaminase 1)
- BIN1 (bridging integrator 1)
- BMP2K (BMP2 inducible kinase)
- BRCA2 (BRCA2 DNA repair associated)
- CA9 (carbonic anhydrase 9)
- CAPRIN2 (caprin family member 2)
- CAPZB (capping actin protein of muscle Z-line subunit beta)
- CDADC1 (cytidine and dCMP deaminase domain containing 1)
- CDC42BPA (CDC42 binding protein kinase alpha)
- CENPM (centromere protein M)
- CIB2 (calcium and integrin binding family member 2)
- CRLF2 (cytokine receptor like factor 2)
- CROCC (ciliary rootlet coiled-coil, rootletin)
- CYB5B (cytochrome b5 type B)
- CYBB (cytochrome b-245 beta chain)
- DCAF15 (DDB1 and CUL4 associated factor 15)
- DDX17 (DEAD-box helicase 17)
- DENR (density regulated re-initiation and release factor)
- DKC1 (dyskerin pseudouridine synthase 1)
- EPHA3 (EPH receptor A3)
- FAM120A (family with sequence similarity 120 member A)
- FOXJ3 (forkhead box J3)
- GABRP (gamma-aminobutyric acid type A receptor subunit pi)
- GALK2 (galactokinase 2)
- GDI2 (GDP dissociation inhibitor 2)
- GOLPH3L (golgi phosphoprotein 3 like)
- GPR52 (G protein-coupled receptor 52)
- GYS1 (glycogen synthase 1)
- HCG4 (HLA complex group 4)
- HDLBP (high density lipoprotein binding protein)
- HIGD1A (HIG1 hypoxia inducible domain family member 1A)
- HLTF (helicase like transcription factor)
- HRH3 (histamine receptor H3)
- HSD17B12 (hydroxysteroid 17-beta dehydrogenase 12)
- KDSR (3-ketodihydrosphingosine reductase)
- PTPN6 (protein tyrosine phosphatase non-receptor type 6)
- PTPRF (protein tyrosine phosphatase receptor type F)
- PUM2 (pumilio RNA binding family member 2)
- SDHAF3 (succinate dehydrogenase complex assembly factor 3)
- SLC22A1 (solute carrier family 22 member 1)
- SRGN (serglycin)
- TGFBR2 (transforming growth factor beta receptor 2)
